Organism: Homo sapiens
Source: Harmonizome dataset NIBR DRUG-seq U2OS MoA Box Gene Expression Profiles
Set type: drug perturbation
Association: gene-drug perturbation associations by differential expression of gene following drug perturbation
Measurement: gene expression by RNA-seq

Increased expression (37):
APRT, CCT7, THOC6, PPDPF, RPL37, RPL8, PGP, VPS28, PDXK, RRAGA, RPS18, RPL28, MRPL34, CDC123, HSPB1, COX5B, TBCB, MYL2, LMNA, RPS28, MPG, TNNT1, CISD1, SERP1, POLR2I,
ABHD14B, PFN1, NDUFB7, RPL18A, GUK1, POLD2, DAD1, MSRB1, DMKN, EIF3G, TPM2, TIMP1

Decreased expression (10):
TMED10, ERCC8, FUT8, SRFBP1, TPT1, MRFAP1, R3HCC1L, PNMA1, RAN, DDX10

Gene list: AC-73-DW50_0.01uM
Dose=0.01uM, Fexofenadine, Histamine H1 Receptor Antagonists targeting HRH1 (Novartis, 3348)
Link: https://pubchem.ncbi.nlm.nih.gov/compound/3348
